# Increased/decreased resistance to drug in K-562, Antimycin 100.0 nM

Organism: Homo sapiens
Source: BioGRID ORCS
Library: Brunello (human) (CRISPRn, knockout, Cas9)
Format: Pool, positive and negative selection
Genes scored: 11102
Analysis: Delta Z scores
Hit criterion: Score.1 (Z-score) < -2.4 OR Score.1 (Z-score) > 4.8
Study: To TL (2019), PMID 31730859

CRISPR screens were carried out using different small molecule mitochondrial inhibitors to study genetic pathways that aggravate or suppress mitochondrial dysfunction.

Hits (40):
- DLST (dihydrolipoamide S-succinyltransferase): Z-score 8
- OGDH (oxoglutarate dehydrogenase): Z-score 7.41
- NDUFB4 (NADH:ubiquinone oxidoreductase subunit B4): Z-score 6.87
- IDH3A (isocitrate dehydrogenase (NAD(+)) 3 catalytic subunit alpha): Z-score 6.25
- MECR (mitochondrial trans-2-enoyl-CoA reductase): Z-score 6.03
- NDUFS1 (NADH:ubiquinone oxidoreductase core subunit S1): Z-score 6.02
- VHL (von Hippel-Lindau tumor suppressor): Z-score 6
- NDUFA1 (NADH:ubiquinone oxidoreductase subunit A1): Z-score 5.97
- GFI1B (growth factor independent 1B transcriptional repressor): Z-score 5.92
- EMC6 (ER membrane protein complex subunit 6): Z-score 5.81
- SIN3A (SIN3 transcription regulator family member A): Z-score 5.72
- LIAS (lipoic acid synthetase): Z-score 5.63
- LIPT1 (lipoyltransferase 1): Z-score 5.58
- LIPT2 (lipoyl(octanoyl) transferase 2): Z-score 5.35
- PET117 (PET117 cytochrome c oxidase chaperone): Z-score 5.35
- RPL28 (ribosomal protein L28): Z-score 5.28
- PABIR1 (PP2A Aalpha (PPP2R1A) and B55A (PPP2R2A) interacting phosphatase regulator 1): Z-score 5.24
- COX17 (cytochrome c oxidase copper chaperone COX17): Z-score 5.02
- ATL2 (atlastin GTPase 2): Z-score 4.97
- TENT4B (terminal nucleotidyltransferase 4B): Z-score 4.96
- TIMMDC1 (translocase of inner mitochondrial membrane domain containing 1): Z-score 4.89
- NDUFB8 (NADH:ubiquinone oxidoreductase subunit B8): Z-score 4.86
- SLC25A19 (solute carrier family 25 member 19): Z-score 4.83
- C6orf136 (chromosome 6 open reading frame 136): Z-score 4.81
- PLGLB2 (plasminogen like B2): Z-score -2.46
- GPX4 (glutathione peroxidase 4): Z-score -2.5
- TGIF1 (TGFB induced factor homeobox 1): Z-score -2.54
- RPE (ribulose-5-phosphate-3-epimerase): Z-score -2.62
- GOT1 (glutamic-oxaloacetic transaminase 1): Z-score -2.64
- UQCR11 (ubiquinol-cytochrome c reductase, complex III subunit XI): Z-score -2.72
- HK2 (hexokinase 2): Z-score -3.01
- SOD2 (superoxide dismutase 2): Z-score -3.14
- GPI (glucose-6-phosphate isomerase): Z-score -3.23
- UQCC1 (ubiquinol-cytochrome c reductase complex assembly factor 1): Z-score -3.26
- PTCD2 (pentatricopeptide repeat domain 2): Z-score -3.28
- UQCC3 (ubiquinol-cytochrome c reductase complex assembly factor 3): Z-score -3.52
- IARS2 (isoleucyl-tRNA synthetase 2, mitochondrial): Z-score -4.33
- G6PD (glucose-6-phosphate dehydrogenase): Z-score -4.39
- PFKP (phosphofructokinase, platelet): Z-score -4.5
- UCK2 (uridine-cytidine kinase 2): Z-score -5.6

Cells: K-562 (Chronic Myeloid Leukemia Cell Line)
Setup: Drug Exposure, 15 Days, Antimycin 100.0 nM
Phenotype: cell proliferation
